# CPC006 HT29 6H-rapamycin-11.1

Organism: Homo sapiens
Source: Enrichr library LINCS L1000 Chem Pert
Set type: genes differentially expressed after treatment with a drug or compound
Resource: https://clue.io/

Up-regulated or higher (7):
ALG12, AOAH, ATF2, DENR, GNG5, NTRK2, PLEKHH3

Down-regulated or lower (7):
- ANKRA2 (ankyrin repeat family A member 2)
- AURKA (aurora kinase A)
- BAHD1 (bromo adjacent homology domain containing 1)
- DMD (dystrophin)
- ERBB3 (erb-b2 receptor tyrosine kinase 3)
- GOLGB1 (golgin B1)
- REX1BD (required for excision 1-B domain containing)
